# JAG1 OE human GSE14995 sample 3031

Organism: Homo sapiens
Source: Enrichr library Gene Perturbations from GEO
Set type: genes differentially expressed after knockdown, knockout, mutation or overexpression of the named gene
Resource: http://www.ncbi.nlm.nih.gov/geo/

Up-regulated or higher (269):
ERCC6L, FAM217B, SPHAR, HSPA1A, TCERG1, SLC39A10, ARRB1, CCM2, NTS, HHEX, APEX2, KCNK5, RAB4A, DNAJB1, MAP3K5, ABCB10, COX16, CTCFL, TMSB4X, ZNF57, LOC100506100, GEMIN4, PRMT2IP, ANKRD52, CENPW,
SPANXC, PTPRF, FAM9C, C2CD2, TPST2, LY6G5B, KIF28P, MSMO1, SMIM10L2B, CPOX, LRFN1, CRIP1, RNF121, SRGN, SNN, KIF18B, AKR1C3, DEPDC1-AS1, FAM222A, NDUFB3, CSRNP1, PRIMA1, MSRB1, NHSL3, BEND3,
AQP11, SOX30, MAGEH1, PYCR3, PCNA, ARHGAP17, NRTN, S100A4, EPPK1, MAP3K21, NEUROG3, POP1, EFNA4, RPL36AL, MARCKSL1, HSPA2, TTC1, PABIR2, LOC730101, FBXL19, OTUD3, ADORA2A, VSNL1, IER3, TAFA5,
MT1X, TMEM97, SOWAHC, PDP2, CABLES2, CAMKV, WFS1, DHCR24, KIF26A, FAM114A1, HSPE1, LOC100290215, HSPA1B, MAT2A, PFKFB4, VPS37A, COMMD8, ZCCHC24, DEXI, CRYZ, DBNDD1, FICD, CD83, F2RL1, LOC100134445,
THEMIS2, PRKX, NEFH, MIR9-2HG, USP35, TIMP1, CAVIN1, OPN3, DNMT3B, ZNF257, LOC100510175, CD302, SSR1, TUBB4B, TRIM47, CRIPAK, SACK1D, COL1A2, GCSHP5, NEURL1B, RBIS, ABLIM3, FAT4, SPANXA1, STON1,
TMT1B, SLC46A3, RIMS3, ACTR3B, SVIP, TFPI2, RIOX1, SNAPC4, CKS2, RHPN2, GMNN, STEAP3, EEIG2, SSR2, SHANK3, DNAJC25, FAM171A1, NDRG4, LRP8, PHAX, SCRIB, ZNF512B, HOTAIR, ZRSR2P1, ZC3HAV1L,
CFAP184, PLEC, SDHAP3, RPS6KA3, INTS1, PPIF, PRXL2B, HSPA8, MLLT11, AP1S1, TAF13, GRPR, GEMIN6, CEP20, TIMM21, UGCG, GAS2, CERK, TAFA4, MLEC, PTGR1, PIM2, BAIAP2-DT, PLXNA1, LPCAT1,
SLC61A1, AMIGO2, RASSF2, ZMYND19, OLIG1, DDX23, PIMREG, ALYREF, AKR1C2, TIMP2, TPRG1L, PCYOX1, ZC3HAV1, SLC41A1, TGFBR3, COX6B1, RASSF3, CSPG5, LINC01600, WSB2, PPP1R16A, SPHK1, CTHRC1, PROCR, ATP1B1,
FOXF1, SNHG5, TMEM123, INSIG1, GET1, SGK1, CBX6, PGBD5, KBTBD11, AGPAT5, MEST, LMBR1, KBTBD8, ZNF267, RASGEF1A, NRARP, COL11A1, CDC25A, RLF, TNFRSF10D, CBFA2T3, PRAG1, BAG1, AGAP2-AS1, PRPS2,
ABCE1, UGDH, MAST3, LOC728825, DFFB, SALL2, ABRACL, MAP2K3, ZNF430, SRRM1, RFLNB, LOC729680, SBF1, TSPAN13, PHACTR3, SOX8, LMNB2, BAHD1, TIPE1, RAB34, SRSF2, B4GALT5, ELK3, NPTX2, RBM14-RBM4,
DDR1, LOC441025, VASH2, IGFBP4, CHPF2, GPER1, DNAJA1, LRRC20, PIPOX, LSM7, RGL1, AKR1C1, TNFSF9, NETO2, ENTPD7, SH3BGRL, PFDN5, F2R, UNC13A

Down-regulated or lower (331):
AADAC, AADACP1, AARS1, AASDH, ABCC2, ABHD14B, ACAD11, ACBD4, ADAMTS1, ADCK1, ADGRL4, ADPRM, AGA, AGTR1, ALDH16A1, ALDH1L2, ALKBH8, ANKRA2, ANKRD20A3P, ANKRD20A5P, ANKZF1, ANXA2R, AP3S2, APELA, ARHGAP4,
ARHGAP42, ARIH2OS, ARMC12, ASAH2B, ASAP1-IT2, ATF3, ATF6, ATP6V1E2, ATXN2, ATXN2L, BAGE4, BBS12, BEX2, BEX4, BMAL1, BOLA1, BORCS7, C11orf65, C19orf81, C20orf96, C22orf23, CALCRL, CARS1, CATIP-AS1, CCDC125,
CCDC160, CCDC28A, CCN1, CCNB1IP1, CCND2, CD55, CDC42EP1, CDNF, CEBPB, CEBPG, CEP120, CFH, CFHR1, CHAC1, CHGA, CHRM3, CIRBP, CLK1, COQ5, CPLANE2, CREB3L4, CREBRF, CRELD1, CSRNP3, CTH,
CYP20A1, CYP26A1, DAAM1, DDIT3, DDIT4, DLGAP1-AS1, DLX6-AS1, DNAJB2, DNAL4, DSC2, DUSP16, EFCAB7, EFNA5, EIF4EBP1, ELOA-AS1, EPB41L4A-AS1, EPHX2, EPRS1, FAHD2A, FAM24B, FAM27C, FAM95A, FBLL1, FBXW4, FGF2,
FKBP10, FLJ32255, FLJ41757, FLRT3, FMN2, FOXO3B, FZD6, GAA, GABPB2, GADD45A, GARS1, GNAI1, GOT1, GPT2, GTPBP10, GTPBP2, H1-0, H2BC11, H4C15, HBP1, HCG11, HCG27, HERPUD1, HES4, HMGCL,
HOXA2, HOXA5, HRK, HS3ST3A1, HSPBAP1, IDNK, INHBE, INPP5J, ISL2, JMJD1C, JMY, JUN, KBTBD2, KDM6B, KDM7A, KIFAP3, KITLG, KLHL24, KLHL4, KMT2C, KRABD2, KRABD4, KRCC1, LETMD1, LHX4-AS1,
LIAS, LIN7A, LIN7B, LINC00526, LINC00623, LINC00662, LINC00847, LOC100131607, LOC100287696, LOC100289109, LOC100505481, LOC100506266, LOC100506797, LOC100506819, LOC100507250, LOC100507564, LOC100507670, LOC102606465, LOC153546, LOC389765, LOC401317, LOC403323, LOC643072, LOC79999, LONP1,
LOX, LPXN, LRRC61, LYRM9, MAFF, METTL25B, METTL27, METTL4, MID1IP1, MNX1-AS1, MTHFD2, MUTYH, MYO1A, NAV3, NBEA, NDNF, NFIL3, NIBAN1, NOL12, NR1D2, NSMCE1, OGFRL1, OLIG2, OLMALINC, OSBPL6,
OSGIN2, P3H2, PABPC1L, PAN2, PCGF1, PCK2, PDE4D, PELI2, PIERCE2, PITX3, PLEKHG1, PMAIP1, PMFBP1, POC5, POLD4, POLR3C, PPCDC, PPP1R15A, PPP2R5B, PRELID3A, PRICKLE1, PRKAB2, PRSS35, PSAT1, PTPDC1,
PTPRD, PTPRH, R3HCC1L, RAB24, RAB30, RAB33B, RAB39B, RARA-AS1, RASSF1, RCOR2, RGPD5, RGS2, RHEBL1, RNF113A, RNF217, RP9, RPS6KA2, RUNDC3B, RWDD2B, SAMD11, SAT1, SCAMP1-AS1, SCYL3, SDHAF4, SEMA3A,
SEPSECS, SERINC1, SESN2, SH2D3C, SIAH2, SINHCAF, SLC16A1-AS1, SLC1A4, SLC1A5, SLC35G2, SLC3A2, SLC6A9, SLC7A1, SLC7A5P2, SLC9A8, SMIM14, SMIM29, SNHG1, SNHG12, SNHG15, SNHG17, SNHG32, SNHG8, SPIN1, SREBF1,
STAG3L4, STC2, SUCNR1, SYDE2, TADA2A, TDH, THAP8, THAP9-AS1, TIMM9, TLCD2, TMEM129, TMEM156, TMEM268, TNFRSF10B, TOGARAM2, TRIB3, TRIM39, TRIM68, TSEN15, TSTD1, TSTD2, TTC31, TYRP1, U2AF1L4, UBALD2,
ULBP1, USP33, USP44, VAV1, VEGFA, VEGFC, VIPAS39, VLDLR, VLDLR-AS1, WDR45, XBP1, YJU2B, YPEL5, ZC3H8, ZCCHC8, ZEB1-AS1, ZFAND3, ZFAS1, ZFP69B, ZMYM5, ZNF204P, ZNF213, ZNF225, ZNF383, ZNF438,
ZNF528, ZNF571, ZNF580, ZNF582-DT, ZNF711, ZZZ3

Study: GSE14995
